Gene list: CD24
Species: Homo sapiens
Database: Harmonizome dataset LINCS L1000 CMAP CRISPR Knockout Consensus Signatures
Description: CD24 molecule. This gene encodes a sialoglycoprotein that is expressed on mature granulocytes and B cells and modulates growth and differentiation signals to these cells. The precursor protein is cleaved to a short 32 amino acid mature peptide which is anchored via a glycosyl phosphatidylinositol (GPI) link to the cell surface. This gene was missing from previous genome assemblies, but is properly located on chromosome 6. Non-transcribed pseudogenes have been designated on chromosomes 1, 15, 20, and Y. Alternative splicing results in multiple transcript variants. [provided by RefSeq, Apr 2014] (NCBI Entrez Gene Database, 100133941)
Link: https://ncbi.nlm.nih.gov/gene/100133941
Set type: gene perturbation
Association: gene-gene associations by differential expression of gene A following perturbation of gene B
Measurement: gene expression by L1000 assay

Increased expression (250):
TXLNA, WDR7, GAB2, MX1, GNAS, TNS3, OXTR, MX2, L1CAM, HSPA1A, SPRED2, DRAM1, CNPY3, CD55, DBN1, KLK5, SCG5, MVP, TNFRSF10B, NVL, FBXO11, AICDA, BST2, MBOAT7, MATN2,
ALB, IRF7, TFAP2C, THBS2, IFIT1, TUBB2B, KRT14, PDZD2, TMEM45A, HAL, GBP2, PNMA8A, HYAL1, PEG10, XPO7, ISG15, OAS2, SLC39A14, SHTN1, TNIP1, MAP3K7CL, UBR4, OAS3, AKR1D1, LDOC1,
CPS1, SIRT3, SLC12A8, MAGEA4, FUT1, PDE10A, HOXB6, MT1X, SLC66A2, MYO1D, TRIM22, ADGRE1, IL1RAP, RBPMS, LAMB3, PLK1, CA2, IFIT3, CRP, MYH10, H2BC12, ITGA3, MFAP5, TRIB3, FSD1,
CSK, CAMTA1, F5, MTUS1, ZFHX4, NKX2-1, MBL2, SEZ6L2, WASHC4, KLF6, BCHE, MYBL2, MT2A, COL10A1, TIMP3, GAL, GPR88, AIM2, NSG1, GRP, PRKCA, SFTPB, TSEN34, GCH1, KPNB1,
MARCKSL1, MT1G, CBS, PDGFC, NAV2, LDLR, SFTPA2, SLC25A1, ANO1, NCAM1, SH3TC1, DNAJA3, TWIST1, AK2, BTG2, SRM, PLK3, VIM, OPTN, KLK10, IFI16, IFITM3, F13A1, DAP, HPD,
C4BPB, CHRNA3, TPP1, HAND2-AS1, DNAJC22, RIPOR2, ELK3, AMDHD2, COL11A1, ISG20, KRT7, SEC24C, RELA, CD163, CDH2, YARS1, TYRP1, CRABP2, IGFBP1, RAPGEF2, STMN2, ANKS1B, CD93, VCAN, HSPB1,
SEC61A1, GYS2, PMM2, FBN2, SF3B2, MT1HL1, CIT, PON1, TNFSF4, PRKD2, DNM3, PTBP1, ETNPPL, PHF10, C9, GRHPR, GPR17, LIMS1, GBA1LP, SLCO4A1, MYRF, RIGI, IRAK3, PHC2, SUCLG2,
CDKN1A, AURKB, IFIH1, PON3, SPRY4, OAS1, SRGAP3, EDN3, BCKDK, INHBE, ZMAT3, PIK3CD, PTPRE, PLEKHM1, ALDOC, AGRN, SLC22A1, ME3, HYOU1, EDN1, WNK1, EEF1A2, BCAR3, KCNN2, ARG2,
SYNE3, KCTD14, EGR3, COL8A1, PMP2, ANKRD28, UCP2, OSBPL9, TAT, GRAMD2B, BICC1, HIGD2A, LARP4B, ZNF804A, MT1H, DAPK1, WWC1, CTPS1, SLC20A1, RFTN1, ITPKB, AGO3, C1RL, ZCCHC2, GNMT,
IFI6, ZBED2, TLN1, SHOX2, SERPINB9, ZNF318, RPS6KA3, CYP27B1, TMPRSS4, CLK3, TCF12, MAGEA12, DLL3, CHMP7, LOXL2, AATF, LGALS4, LMO2, CALML5, CDIPT, ADAMTS3, RUNX1, TRIM5, PANX1, DPYD

Decreased expression (249):
S100P, LTF, NUDT9, LCN2, S100A9, AGR2, G0S2, CSTA, NFATC3, CST7, MAP7, ITM2A, FABP5, CHAC1, GPM6B, OLFM4, CEACAM6, NTS, CTSW, TACSTD2, AKR1C3, MMP9, RPS4Y1, S100A8, TARP,
RNASE1, FXYD3, FGF13, RNF167, CD69, KRT19, ITGAE, SH3YL1, STEAP1, GJA1, MPO, BPI, IL2RG, DEFA4, PIR, CRISP3, SPINK2, SSBP2, SERPINE2, RARRES1, CDS1, EFNB2, CAMP, COG7, MMP12,
AOC1, COL1A2, GALC, LPAR1, GNA11, KAZN, LGALS3, EPCAM, FIS1, PLBD1, PPP1R3C, GZMA, TPSAB1, PPM1H, PARM1, PTGER4, GPRC5A, OAT, CTSG, CHRDL1, SPARCL1, CAV1, AKR1C2, COL21A1, TOX3,
CLU, PERP, ACP5, STOM, FABP4, DKK1, PROM1, NR2F2, CEACAM8, TENT5C, ADIRF, CD3D, FBLN1, DES, CLC, AKR1C1, LXN, FGFR3, SAT1, MSMB, IGLL1, FAM107A, PTGS2, ATP8B1, NRN1,
RPA3, TSPAN13, PSMD4, FRZB, COL6A3, CSRP3, CETN2, TSPO, MMP8, IDO1, LGR5, LGALS1, TCN1, ANXA1, CPA3, P2RX5, ALOX5AP, HILPDA, RNASE3, RHOBTB3, PTK2B, PLPP1, SRGN, AMD1, ESRP1,
LY75, PALLD, SLC26A2, XYLT1, C1orf54, MGAM, RAD23B, CITED2, AGTR1, PRKCB, CXCL12, GALNT3, AMACR, MAD2L1, DRC9, APOD, SLC44A4, CENPU, GPX2, CXCL1, XCL1, PRKAR2B, HPGD, BIRC3, CYP1B1,
BIN1, JARID2, CNTN1, TEX30, PTPRN2, APOBEC3G, ITGA8, PDE4D, CSRP2, PRG2, IGFBP4, RETN, JAG1, BASP1, DLD, NELL1, AKAP7, TSPAN8, SLPI, NMRK1, MXRA7, WWTR1, KYNU, FKBP1B, CXCL5,
LITAF, CYTL1, ALDH3A1, CSGALNACT1, CD48, ID1, ID4, GALNT11, RPL26L1, EFHD1, H2AX, ATP5MF, ANKRD49, ARL4A, NME4, SELENBP1, COL14A1, SPINT2, TYROBP, KRCC1, TSPAN1, ANGPT1, BTG1, NPIPB3, TNFAIP6,
GPNMB, GCLC, CD59, FAM162A, LPXN, ENPP4, RRAGD, KLRK1, CHST1, RNASE6, TPBG, TOR1A, ATP6V1G1, FOXC1, AZGP1, LDB3, UGCG, HIRA, LOXL1, QDPR, CXCL8, CD177, STC1, REG3A, IKBKE,
MS4A3, SCPEP1, TMC5, CKS2, R3HDM2, KDM5D, ACKR1, ACAP1, MAF, PDE9A, GALNT7, TNFAIP2, HLA-DMB, PFDN4, ACE2, DNAJC7, GALNT12, TMEM47, FZD6, CAV2, GPM6A, DBF4, RNF146, CD38
